# CRCGN014_HEPG2_3H:F24

Organism: Homo sapiens
Source: Harmonizome dataset Carcinogenome Chemical Perturbation Carcinogenicity Signatures
Set type: small molecule perturbation
Association: gene-small molecule perturbation associations by differential expression of gene following small molecule perturbation
Measurement: gene expression by L1000 assay

theophylline 40.4 um perturbation at 3 h in HEPG2 (Carcinogenome)

Increased expression (18):
ABCC5, STIMATE, MAP7, STAP2, ADRB2, NR1H2, CLPX, CIAO3, SYNGAP1, LPAR2, HERC6, EPHB2, SAA2, CBR3, IKBKE, ABHD6, PCDHB11, TIAM1

Decreased expression (30):
- LDHD (lactate dehydrogenase D)
- ZNF586 (zinc finger protein 586)
- GNAS (GNAS complex locus)
- CNDP2 (carnosine dipeptidase 2)
- BPHL (biphenyl hydrolase like)
- MRPS2 (mitochondrial ribosomal protein S2)
- FGFR4 (fibroblast growth factor receptor 4)
- ST6GALNAC2 (ST6 N-acetylgalactosaminide alpha-2,6-sialyltransferase 2)
- CCNB2 (cyclin B2)
- IARS2 (isoleucyl-tRNA synthetase 2, mitochondrial)
- ITFG1 (integrin alpha FG-GAP repeat containing 1)
- TLR4 (toll like receptor 4)
- DNTTIP2 (deoxynucleotidyltransferase terminal interacting protein 2)
- CASP7 (caspase 7)
- DERA (deoxyribose-phosphate aldolase)
- CSK (C-terminal Src kinase)
- PLK1 (polo like kinase 1)
- NGRN (neugrin, neurite outgrowth associated)
- HERPUD1 (homocysteine inducible ER protein with ubiquitin like domain 1)
- NVL (nuclear VCP like)
- GPR50 (G protein-coupled receptor 50)
- GPR19 (G protein-coupled receptor 19)
- GRINA (glutamate ionotropic receptor NMDA type subunit associated protein 1)
- ACTR8 (actin related protein 8)
- TRIM49D2 (tripartite motif containing 49D2)
- SMIM41 (small integral membrane protein 41)
- GABRA5 (gamma-aminobutyric acid type A receptor subunit alpha5)
- NDUFB11 (NADH:ubiquinone oxidoreductase subunit B11)
- NEUROD4 (neuronal differentiation 4)
- MYEF2 (myelin expression factor 2)
